BRD-K87595216
Homo sapiens, Harmonizome dataset LINCS L1000 CMAP Chemical Perturbation Consensus Signatures

Set type: small molecule perturbation
Association: gene-small molecule associations by differential expression of gene following small molecule perturbation
Measurement: gene expression by L1000 assay

Increased expression (230):
GAS2, SEPTIN10, EHD4, SLC25A32, FAT4, CSE1L, IL1A, NEUROG1, TNNI2, SNCAIP, KLK6, MFAP2, TGM1, SRR, HNRNPR, WWTR1, STRN3, DOK5, SERPINA6, IL36RN, COL5A1, EIF4G2, TGFBI, TREX2, DKK2,
OPA3, APLNR, NAT8B, SLC6A3, NPR3, ERGIC2, SMYD2, CAVIN3, NECTIN3, S1PR5, TNFSF4, EBF2, MAP2, SRPX2, AGAP1, NRIP2, VWA1, RASIP1, CASKIN2, DEFB4A, SLC6A11, NTF3, OR2H1, ELAVL2, OVOL1,
PKIA, GPALPP1, KCTD12, SOWAHC, SOX18, EDN1, CDH5, MTERF3, TNFRSF1B, IL37, SPATS2L, CALML3, PHF24, KLK14, PDGFB, DUX4L8, ALDH1A3, SCN5A, FKTN, LRRC20, CH25H, NEDD4, MSC, GLT8D2, PDGFA,
TNNI1, KLK7, RASAL2, PDZD2, ABCE1, MATN3, NECTIN1, ABCA6, CASS4, CDH11, USP32, SLFN12, KDR, CD200, NMT2, SNCG, MDH1, HYAL2, PGRMC1, MBL1P, PCDH17, RHO, FRMPD1, CYTH4, IVL,
SCN11A, F2RL1, TRPV4, OR10H1, AGPAT5, CLDN16, EPYC, CCDC198, ZC2HC1A, PRRG1, FETUB, CDSN, ENG, SH3BP2, FZD1, KANK3, RGS12, TAF2, PLA2G2F, FN1, FLRT2, ERC1, HYAL4, SLC26A1, IBA57,
SH3YL1, ITPRID2, KLHL41, CHRNA1, MRPS30, KRT9, LIMS3, AMPH, HIC1, CMAS, MPZL2, CCN4, PSORS1C2, ATR, CRCT1, ACAA2, PRRG3, ROBO4, CALCA, SKIC3, SHBG, SIGMAR1, CELP, TNNT3, COL5A2,
ESF1, IGF1R, STRN, RARG, SV2C, PDLIM2, NPR2, ZWILCH, ALDH1A2, DSC2, SPINT1, PCDH12, SPIN1, MSLN, SEH1L, STK4, CAV3, ADARB2, SET, LMX1B, ALOXE3, RAPGEF5, BICD2, UBTD1, MOB1A,
DUSP7, CARD10, STARD13, KHDRBS2, SLC17A9, PCDH8, PRSS1, LDB2, SCNN1B, IL21R, RHOD, TMEM87A, CASP8, ADGRA2, FUT1, PADI3, KMT2D, KCNB2, GPR20, PTP4A3, CALY, RDH11, NOL8, NUP160, NMUR1,
LACTB2, HMOX2, VGLL1, RS1, PTPRG, ARHGAP24, TPM3, PTH1R, PKD1L1-AS1, CLDN11, KIF26B, SRP72, CD34, KLK5, RECQL, PCDHB13, YIPF4, EFS, PANX1, COTL1, IGF2-AS, GREM2, WWP1, FASTKD2, CPN2,
CRYBA4, KCNK15, PACS1, EML1, CYP2W1

Decreased expression (236):
TRAPPC6A, PRR14, PLP2, FKBP4, CRKL, PHF8, NSUN5, BDH1, USP21, NALF2, DNAL4, GORASP1, SLC25A38, CENPM, ZNF273, PTPRF, ANKRD13C-DT, MARCKSL1, UBE2L3, PDK2, ZC3HAV1, YIPF1, PHKA1, PUM1, CSTF2,
MLPH, RRP8, CS, CPSF4, LINC01278, GPBP1L1, PHF21A, CASP9, CDK5, MTARC1, TTC4, KAT6A, PDE8B, GTPBP1, BCAN, TIMP4, GTF2E2, DIAPH2, CFD, PIN4, SURF1, APOBEC1, ACTMAP, ATP5MF, PGM1,
KIF13A, MTARC2, GCNT2, AAMDC, RRAGB, PEX11A, ABCB7, EFCAB14, RCOR3, ZNF208, GSTM4, CASC3, ACO1, NDUFB2, ZNF274, ZNF253, DHX16, EPB41L5, STX4, GABBR1, AFF1, PI4KA, HMGXB3, TERF2, SAMM50,
ZNF783, MTFR1, POMZP3, TSPOAP1, CSNK1D, CAPG, PAN2, LINC00623, EZH2, COG4, RBM4B, PEF1, CLCA1, KAT8, DNPH1, GSDMB, ZSCAN32, TMEM147-AS1, FAM184A, SOD1, MYB, SLC26A10P, RAB27A, RNPEP, GLUL,
HINFP, ZNF204P, POLDIP3, MARS1, HRK, SETD4, RPRM, ENTREP1, TMEM164, FTH1, BRD1, POLR2C, IL33, CGGBP1, LMOD1, ZNF318, DCTN2, HDHD5, GEM, VAV1, TRIM45, SSBP3, HIC2, SP140L, DIP2C,
CDCA8, ATP6V1E1, ACVR2B, NDRG3, SLC15A2, RNF40, GGA2, TST, ZMIZ2, DOP1B, DVL2, MRNIP, TAF12, SF3A3, M6PR, HGSNAT, DPF2, APOL6, PARP6, SPACA9, TOP3B, POLR2L, FUZ, TPD52L1, ARL8B,
PLD1, USP18, FAM120C, HDAC6, HAUS5, CIB1, HSD17B10, BCL2L13, IFT27, RANBP10, ASIC3, RBPJ, DENND4B, TENT5A, SNTA1, TNK1, PRCC, LRRC14, TFIP11, EPHX2, ANKHD1, ATP6V1F, C2CD2L, PPIL2, ZNF74,
PHC1, CTPS2, CCDC71, GFOD3P, RAD54L2, MCOLN3, POLR2A, GATD3, SLC25A1, SNF8, MNX1, DXO, RETREG1, MLYCD, SEC61G, CDK2AP2, SEC31B, UNC119B, CITED1, COX8A, CLK3, KCNJ16, CALCOCO1, EAF2, BCKDHB,
PRR13, SF3B3, PDXDC1, ZBTB48, C1orf21, MYOC, METTL25B, ACP6, ALG6, BMP7, SETD1A, ERMAP, BANP, KMT2A, KLHL26, MT1F, TCN2, SNRPD3, TSC2, UBAP1, MANBA, CTDSP2, SUPT5H, GABRB1, BLM,
SCUBE3, CNNM1, ARIH2, TMEM242, WDR6, NONO, SPECC1L, MT1G, KIF4A, NEBL, CEP131
